Organism: Homo sapiens
Source: Harmonizome dataset Carcinogenome Chemical Perturbation Carcinogenicity Signatures
Set type: small molecule perturbation
Association: gene-small molecule perturbation associations by differential expression of gene following small molecule perturbation
Measurement: gene expression by L1000 assay

Increased expression (19):
AGL MYLK IDE CXCR4 CCDC92 STK10 TBX2 ALDOC AGR2 CHEK2 USP6NL LGMN DENND2D TLCD3A CENPE CNN1 IFT81 ACTG2 PUS1

Decreased expression (11):
MSMO1 TRIB3 CYBRD1 GRN MTERF3 SOAT2 LRRC42 GDF15 LBP FEZ2 MRPL18

Gene list: CRCGN017_MCF10A.TP53.M_24H:N07
ethylbenzene 100.3 um perturbation at 24 h in MCF10A.TP53.M (Carcinogenome)
